Organism: Homo sapiens
Source: Harmonizome dataset LINCS L1000 CMAP Signatures of Differentially Expressed Genes for Small Molecules
Set type: small molecule perturbation
Association: gene-small molecule associations by differential expression of gene following small molecule perturbation
Measurement: gene expression by L1000 assay

Increased expression (160):
RARRES1, BHLHE41, PKD1P1, ANXA4, SPATA7, CREBL2, LINC00342, RGS10, HMG20B, RPL28, KIF5C, KLF5, GTF2IRD1, H2AC6, BAG1, OSBPL1A, NPC1, UPF3A, IGBP1, CSNK2A2, MZF1, CACNA1A, HEBP1, SNAP25, RBKS,
FOSB, GPATCH8, STMN2, RPL38, CDKN1C, BMERB1, GOLGA8B, TSC22D3, TAF1D, SPINK1, PHYH, WDR45, AVL9, RUFY3, AOX1, PIK3IP1, GPX4, CHGB, HSPBAP1, PRKRIP1, MGLL, ITPR3, PIGB, PILRB, STAT5B,
FOXO4, ABCG1, SPATA20, RELB, CCPG1, KLHL24, ABCA1, EIF4B, CD55, PLAAT3, IRS2, MET, LEPR, CSGALNACT1, VWA8, TNFAIP2, CCN5, TMC5, TFPI, OFD1, GABARAPL1, HSD17B11, FAXDC2, LETMD1, KIF13B,
HDAC5, LAMA3, GOLGA8A, PPP1R15A, RAB9A, DUSP4, VAT1, GSDMB, MTMR11, LDLR, PARP6, SLC16A6, HBP1, VDAC1, FAM149B1, UAP1L1, AMDHD2, POLR1D, GDPD5, GSN, NMRK1, PNRC1, CGA, LPIN1, COL9A3,
RPL36, RPL4, VPS13C, DDIT3, MAP3K8, FBXW4, MAP2K5, SRSF7, 1060P11.3, MXI1, GADD45B, DCLK1, NMNAT2, SEMA3B, ALDH3B1, GOLGA8H, HOOK2, SAT1, ABCC3, RIOK3, NRN1, CCNG2, FAM50A, ANKRD36B, N4BP2L1,
PLCB4, ANKRD10, KLF6, SRPX, KCNN4, ATF4, SULT1C2, DHRS3, TMEM135, CTSK, PGLS, P2RX4, HTATIP2, NOP53, N4BP2L2, LOC399491, SNHG32, STX1A, DNAJB2, CAMLG, DOCK9, ZNF277, CCNB1IP1, KYNU, DUSP6,
PTGES, CCNL1, YPEL5, OPTN, GLS, MAFF, TXNIP, CIRBP, EPAS1, QPCT

Decreased expression (195):
RAD54B, LIG1, KRT6A, ANP32E, CCND2, MYBL2, RPA3, PKP1, CDC7, CDCA8, SUB1, CIT, RRM1, S100A9, CCND1, SPC25, THBS1, SPRR2B, GINS2, NCAPG2, RAD51, HJURP, PGAM1, TPX2, SHCBP1,
CENPU, CDK2, TK1, DTL, HMGCS1, PRPS1, KIF18B, RRM2, BCHE, TACC3, DBF4, NCAPG, NEIL3, CDC20, USP1, RAD51C, FEN1, MKI67, CDC25A, WDHD1, MYBL1, TMPO, CENPN, TTK, HMGB2,
FBXO5, PBK, MAD2L1, NDC80, EMP2, IGFBP5, FABP5, KIF20A, POLR3K, MCM3, RANBP1, KIF4A, AURKB, RAD51AP1, ECT2, NEK2, SPRR1A, BUB1, MELK, H2AX, PLK1, LMNB1, TMX1, MCAM, FGFR3,
KIF15, CHEK1, MYCBP, TMEM97, DEPDC1, HAT1, ASF1B, EIF4EBP1, TRIP13, KRT6B, SKA1, PLK4, MEIS2, CDKN3, KIF11, ZWINT, EXO1, ASPM, RFC3, DLGAP5, TSPAN13, CDCA3, CSTA, NDC1, TOP2A,
NCAPH, MCM2, RACGAP1, SMC2, GTSE1, GINS1, ACAT2, IGFBP2, G3BP1, SUV39H1, ATP5MC1, CENPE, CCNB2, SIVA1, EPB41L2, PTTG1, POLE2, CKS1B, IGL, S100A7, HMMR, NCAPD3, SORL1, PHGDH, IGHM,
RFC4, HBB, VRK1, PRIM1, SGK1, CEP55, OIP5, CENPA, BRCA1, CSRP2, KIF23, STIL, CENPF, HNRNPA3, TYMS, FANCI, GINS4, AQP3, EIF4E, PRC1, CCNA2, LBR, SNRNP25, CSE1L, ASF1A,
UBE2C, MCM5, KIF14, YKT6, NUDT1, KPNA2, WT1, E2F8, S100A8, ORC6, DSCC1, PSAT1, GCLM, SKP2, CDK1, MCM10, CDC6, KRT13, TUBG1, SPRR3, HSPA1A, KRT5, FOXM1, MLLT11, GGH,
PTGDS, ATAD2, CALML3, NUSAP1, CA2, POLA2, AURKA, PCLAF, KRT4, PPP1R3C, MCM4, CCNF, MCM6, GINS3, DUT, RFC5, BIRC5, CNN3, DHFR, CXCL14

Gene set: BRD-K68174511_torin-2_A549_24_h_3.33_um
